Organism: Homo sapiens
Source: Harmonizome dataset NIBR DRUG-seq U2OS MoA Box Gene Expression Profiles
Set type: drug perturbation
Association: gene-drug perturbation associations by differential expression of gene following drug perturbation
Measurement: gene expression by RNA-seq

Increased expression (12):
- APRT (adenine phosphoribosyltransferase)
- CST3 (cystatin C)
- LGALS1 (galectin 1)
- MCM4 (minichromosome maintenance complex component 4)
- YBX1 (Y-box binding protein 1)
- RPLP2 (ribosomal protein lateral stalk subunit P2)
- FAU (FAU ubiquitin like and ribosomal protein S30 fusion)
- ELOB (elongin B)
- ROMO1 (reactive oxygen species modulator 1)
- RPL28 (ribosomal protein L28)
- RPS18 (ribosomal protein S18)
- NDUFS4 (NADH:ubiquinone oxidoreductase subunit S4)

Decreased expression (1):
UBAP2

Set: BC-34-IH52_1uM
Dose=1uM, Bromodomain inhibitor-9, bET inhibitor BD1 selective targeting BRD4 (Novartis, 118695109)
Link: https://pubchem.ncbi.nlm.nih.gov/compound/118695109
